Organism: Homo sapiens
Source: Enrichr library LINCS L1000 Chem Pert
Set type: genes differentially expressed after treatment with a drug or compound
Resource: https://clue.io/

Up-regulated or higher (59):
- NR2F2 (nuclear receptor subfamily 2 group F member 2)
- BNIP3L (BCL2 interacting protein 3 like)
- CDKN1B (cyclin dependent kinase inhibitor 1B)
- ARHGAP32 (Rho GTPase activating protein 32)
- TXNIP (thioredoxin interacting protein)
- ARID5B (AT-rich interaction domain 5B)
- H2AC6 (H2A clustered histone 6)
- IGF1R (insulin like growth factor 1 receptor)
- SOX4 (SRY-box transcription factor 4)
- CBLB (Cbl proto-oncogene B)
- JCHAIN (joining chain of multimeric IgA and IgM)
- SFRP1 (secreted frizzled related protein 1)
- PRKAR2B (protein kinase cAMP-dependent type II regulatory subunit beta)
- ESR1 (estrogen receptor 1)
- ITGA4 (integrin subunit alpha 4)
- HLA-DQA1 (major histocompatibility complex, class II, DQ alpha 1)
- ISG20 (interferon stimulated exonuclease gene 20)
- NRIP1 (nuclear receptor interacting protein 1)
- G0S2 (G0/G1 switch 2)
- BTG1 (BTG anti-proliferation factor 1)
- AUTS2 (activator of transcription and developmental regulator AUTS2)
- DHRS3 (dehydrogenase/reductase 3)
- CTSH (cathepsin H)
- AKR1C1 (aldo-keto reductase family 1 member C1)
- SLC25A6 (solute carrier family 25 member 6)
- ABHD4 (abhydrolase domain containing 4, N-acyl phospholipase B)
- CORO1A (coronin 1A)
- MLPH (melanophilin)
- CX3CR1 (C-X3-C motif chemokine receptor 1)
- HBP1 (HMG-box transcription factor 1)
- PBX1 (PBX homeobox 1)
- HDAC6 (histone deacetylase 6)
- PDCD4 (programmed cell death 4)
- MFAP2 (microfibril associated protein 2)
- PNRC1 (proline rich nuclear receptor coactivator 1)
- RBPMS (RNA binding protein, mRNA processing factor)
- GEM (GTP binding protein overexpressed in skeletal muscle)
- TSC22D3 (TSC22 domain family member 3)
- MYC (MYC proto-oncogene, bHLH transcription factor)
- PPIB (peptidylprolyl isomerase B)
- ANXA3 (annexin A3)
- KLK11 (kallikrein related peptidase 11)
- ALDH2 (aldehyde dehydrogenase 2 family member)
- MARCKSL1 (MARCKS like 1)
- TFPI2 (tissue factor pathway inhibitor 2)
- LCN2 (lipocalin 2)
- PEG10 (paternally expressed 10)
- DLK1 (delta like non-canonical Notch ligand 1)
- DUSP1 (dual specificity phosphatase 1)
- CRABP1 (cellular retinoic acid binding protein 1)
- ADGRG6 (adhesion G protein-coupled receptor G6)
- HOMER2 (homer scaffold protein 2)
- PMAIP1 (phorbol-12-myristate-13-acetate-induced protein 1)
- CD24 (CD24 molecule)
- CLEC2B (C-type lectin domain family 2 member B)
- HES1 (hes family bHLH transcription factor 1)
- CLDN3 (claudin 3)
- PLEKHA5 (pleckstrin homology domain containing A5)
- TPD52L1 (TPD52 like 1)

Down-regulated or lower (41):
- CDK5R1 (cyclin dependent kinase 5 regulatory subunit 1)
- CD83 (CD83 molecule)
- TNC (tenascin C)
- SAMD4A (sterile alpha motif domain containing 4A)
- TGM2 (transglutaminase 2)
- POLR1C (RNA polymerase I and III subunit C)
- IFRD2 (interferon related developmental regulator 2)
- SLC20A1 (solute carrier family 20 member 1)
- NNMT (nicotinamide N-methyltransferase)
- CXCL8 (C-X-C motif chemokine ligand 8)
- SDC2 (syndecan 2)
- ACTA2 (actin alpha 2, smooth muscle)
- TOX3 (TOX high mobility group box family member 3)
- CHN1 (chimerin 1)
- CEBPA (CCAAT enhancer binding protein alpha)
- SPP1 (secreted phosphoprotein 1)
- B3GNT1
- POSTN (periostin)
- MMP12 (matrix metallopeptidase 12)
- CCL18 (C-C motif chemokine ligand 18)
- RRS1 (regulator of ribosome synthesis 1)
- RAI14 (retinoic acid induced 14)
- CEACAM5 (CEA cell adhesion molecule 5)
- SLC39A14 (solute carrier family 39 member 14)
- COL11A1 (collagen type XI alpha 1 chain)
- CCNE2 (cyclin E2)
- CDC25A (cell division cycle 25A)
- SLC30A1 (solute carrier family 30 member 1)
- RGCC (regulator of cell cycle)
- TAGLN (transgelin)
- WASF1 (WASP family member 1)
- SNAP25 (synaptosome associated protein 25)
- CEACAM6 (CEA cell adhesion molecule 6)
- CHGB (chromogranin B)
- GREM1 (gremlin 1, DAN family BMP antagonist)
- NTRK2 (neurotrophic receptor tyrosine kinase 2)
- GRIA2 (glutamate ionotropic receptor AMPA type subunit 2)
- TCF4 (transcription factor 4)
- MT1F (metallothionein 1F)
- COCH (cochlin)
- SLC1A4 (solute carrier family 1 member 4)

Gene set: LJP006 MCF7 3H-torin-1-0.37
